Organism: Homo sapiens
Source: Enrichr library Proteomics Drug Atlas 2023
Set type: proteins whose abundance changes after treatment with a compound
Resource: https://www.nature.com/articles/s41587-022-01539-0

Up-regulated or higher (145):
- ACTR8 (actin related protein 8)
- AEN (apoptosis enhancing nuclease)
- AFF1 (ALF transcription elongation factor 1)
- AKAP6 (A-kinase anchoring protein 6)
- ALDH1L1 (aldehyde dehydrogenase 1 family member L1)
- ALG13 (ALG13 UDP-N-acetylglucosaminyltransferase subunit)
- ANKRD36C (ankyrin repeat domain 36C)
- APBB1 (amyloid beta precursor protein binding family B member 1)
- ARHGEF26 (Rho guanine nucleotide exchange factor 26)
- ARID3A (AT-rich interaction domain 3A)
- ATAD2B (ATPase family AAA domain containing 2B)
- ATG101 (autophagy related 101)
- ATG4D (autophagy related 4D cysteine peptidase)
- ATP2A1 (ATPase sarcoplasmic/endoplasmic reticulum Ca2+ transporting 1)
- ATP5ME (ATP synthase membrane subunit e)
- ATXN7L3B (ataxin 7 like 3B)
- BAHCC1 (BAH domain and coiled-coil containing 1)
- BID (BH3 interacting domain death agonist)
- BSDC1 (BSD domain containing 1)
- CCDC14 (coiled-coil domain containing 14)
- CENPH (centromere protein H)
- CLSTN3 (calsyntenin 3)
- COL12A1 (collagen type XII alpha 1 chain)
- COL14A1 (collagen type XIV alpha 1 chain)
- COL18A1 (collagen type XVIII alpha 1 chain)
- COQ4 (coenzyme Q4)
- COX16 (cytochrome c oxidase assembly factor COX16)
- CPA4 (carboxypeptidase A4)
- CSNK1G3 (casein kinase 1 gamma 3)
- CUTA (cutA divalent cation tolerance homolog)
- DESI2 (desumoylating isopeptidase 2)
- DNAH14 (dynein axonemal heavy chain 14)
- DOHH (deoxyhypusine hydroxylase)
- DTNA (dystrobrevin alpha)
- DUSP14 (dual specificity phosphatase 14)
- EEF2 (eukaryotic translation elongation factor 2)
- EIF2B4 (eukaryotic translation initiation factor 2B subunit delta)
- EIF5A2 (eukaryotic translation initiation factor 5A2)
- ENO1 (enolase 1)
- ERICH5 (glutamate rich 5)
- ETV3 (ETS variant transcription factor 3)
- F2RL1 (F2R like trypsin receptor 1)
- FOXO1 (forkhead box O1)
- FRA10AC1 (FRA10A associated CGG repeat 1)
- FRMPD1 (FERM and PDZ domain containing 1)
- GINS4 (GINS complex subunit 4)
- GLI2 (GLI family zinc finger 2)
- GSTM5 (glutathione S-transferase mu 5)
- HNRNPU (heterogeneous nuclear ribonucleoprotein U)
- HOXA9 (homeobox A9)
- HS6ST1 (heparan sulfate 6-O-sulfotransferase 1)
- IFT22 (intraflagellar transport 22)
- IGFBP3 (insulin like growth factor binding protein 3)
- IREB2 (iron responsive element binding protein 2)
- ITM2B (integral membrane protein 2B)
- ITPKB (inositol-trisphosphate 3-kinase B)
- JMJD8 (jumonji domain containing 8)
- KANK3 (KN motif and ankyrin repeat domains 3)
- KIAA1958 (KIAA1958)
- KLHL21 (kelch like family member 21)
- KMT5B (lysine methyltransferase 5B)
- LAGE3 (L antigen family member 3)
- LEPROTL1 (leptin receptor overlapping transcript like 1)
- LGALS8 (galectin 8)
- LTO1 (LTO1 maturation factor of ABCE1)
- MAD2L1 (mitotic arrest deficient 2 like 1)
- MCL1 (MCL1 apoptosis regulator, BCL2 family member)
- MFAP3L (microfibril associated protein 3 like)
- MRAS (muscle RAS oncogene homolog)
- MTF1 (metal regulatory transcription factor 1)
- MYL3 (myosin light chain 3)
- MYNN (myoneurin)
- NCOA4 (nuclear receptor coactivator 4)
- NECAB3 (N-terminal EF-hand calcium binding protein 3)
- NET1 (neuroepithelial cell transforming 1)
- NGFR (nerve growth factor receptor)
- NHSL1 (NHS like 1)
- NPRL3 (NPR3 like, GATOR1 complex subunit)
- NRP1 (neuropilin 1)
- OBSL1 (obscurin like cytoskeletal adaptor 1)
- OTUD5 (OTU deubiquitinase 5)
- P4HA1 (prolyl 4-hydroxylase subunit alpha 1)
- PIM1 (Pim-1 proto-oncogene, serine/threonine kinase)
- PIM3 (Pim-3 proto-oncogene, serine/threonine kinase)
- PIP5K1A (phosphatidylinositol-4-phosphate 5-kinase type 1 alpha)
- PIP5K1C (phosphatidylinositol-4-phosphate 5-kinase type 1 gamma)
- PLIN2 (perilipin 2)
- POLR2I (RNA polymerase II subunit I)
- POMT2 (protein O-mannosyltransferase 2)
- PON3 (paraoxonase 3)
- PRKX (protein kinase cAMP-dependent X-linked catalytic subunit)
- RASSF2 (Ras association domain family member 2)
- RBIS (ribosomal biogenesis factor)
- RNF130 (ring finger protein 130)
- RNF145 (ring finger protein 145)
- RNF170 (ring finger protein 170)
- RPAP2 (RNA polymerase II associated protein 2)
- RPP21 (ribonuclease P subunit p21)
- RUNDC1 (RUN domain containing 1)
- SARDH (sarcosine dehydrogenase)
- SC5D (sterol-C5-desaturase)
- SGCB (sarcoglycan beta)
- SGMS2 (sphingomyelin synthase 2)
- SGTA (small glutamine rich tetratricopeptide repeat co-chaperone alpha)
- SLC1A3 (solute carrier family 1 member 3)
- SLC2A13 (solute carrier family 2 member 13)
- SLC37A1 (solute carrier family 37 member 1)
- SNRK (SNF related kinase)
- SP6 (Sp6 transcription factor)
- SRXN1 (sulfiredoxin 1)
- SSH2 (slingshot protein phosphatase 2)
- STK33 (serine/threonine kinase 33)
- SUMO2 (small ubiquitin like modifier 2)
- TAF9B (TATA-box binding protein associated factor 9b)
- TAGLN (transgelin)
- TEAD3 (TEA domain transcription factor 3)
- TEP1 (telomerase associated protein 1)
- TFR2 (transferrin receptor 2)
- TGFB1 (transforming growth factor beta 1)
- TIMM22 (translocase of inner mitochondrial membrane 22)
- TPM1 (tropomyosin 1)
- TPM2 (tropomyosin 2)
- TPM4 (tropomyosin 4)
- TPST1 (tyrosylprotein sulfotransferase 1)
- TRIM62 (tripartite motif containing 62)
- TSPAN9 (tetraspanin 9)
- TTN (titin)
- TULP4 (TUB like protein 4)
- TXNDC5 (thioredoxin domain containing 5)
- TXNL4B (thioredoxin like 4B)
- UBL3 (ubiquitin like 3)
- UBQLN1 (ubiquilin 1)
- USB1 (U6 snRNA biogenesis phosphodiesterase 1)
- VDR (vitamin D receptor)
- VEZT (vezatin, adherens junctions transmembrane protein)
- VSNL1 (visinin like 1)
- WIPI2 (WD repeat domain, phosphoinositide interacting 2)
- ZBTB12 (zinc finger and BTB domain containing 12)
- ZFP30 (ZFP30 zinc finger protein)
- ZNF511 (zinc finger protein 511)
- ZNF561 (zinc finger protein 561)
- ZNF593 (zinc finger protein 593)
- ZNF655 (zinc finger protein 655)
- ZNF777 (zinc finger protein 777)
- ZRANB1 (zinc finger RANBP2-type containing 1)

Down-regulated or lower (143):
ACSM3 ACVR2A ALAS1 ALDH3A2 ALDOA ALOXE3 ARHGAP44 ARHGEF10L ARHGEF39 ARL4A ARL6IP4 ARL6IP6 ATF3 ATP8B1 BACH1 BAG1 BAIAP3 BBS10 BLOC1S4 CCDC158 CCN2 CDCA4 CDK18 CFAP47 CIAO3
CISD1 CISD2 CLK2 CLK4 CYB5D2 CYP51A1 DAAM1 DCLRE1A DDX11 DPH1 EHF ELF3 ELP2 ELP3 EMB ENPP5 ERCC6 FADS1 FAM241B FBXO33 FDFT1 FECH FRS2 FTH1 GATD1
GIGYF1 GNG5 GPATCH4 GRAMD2B GRHL1 H1-4 HDAC5 HIVEP2 HSPG2 HYLS1 KDM4D KMT2B KRT222 LAMA3 LAMA5 LIME1 LIX1L LMO4 METTL17 METTL25 METTL26 MNT MUTYH NCOR1 NKAP
NME6 NPHP3 NR1D2 NTHL1 NUDT18 OGG1 PCMTD1 PCTP PDCD4 PDZD11 PET100 PLA2G6 POLD1 POLD2 POLD3 POLE POLE2 POLR3F PPAT PPP1R14C PPP1R15B PPP3CC PRIM2 PTPN18 RBPJL
RNPEPL1 RPAIN RTEL1 SCAND1 SDHA SDHB SH3BP2 SIAH2 SLC17A5 SLC25A39 SLC31A1 SLC6A8 SPTA1 STEAP3 SYBU SYTL1 TACSTD2 TCEA3 THSD4 TMEM186 TMEM192 TMEM231 TMPPE TNK2 TRIB3
TTC38 TTC9 TVP23C UBTD2 UNC93B1 VAPA WDFY2 ZBED6 ZBTB43 ZC3H12C ZC3HAV1 ZCCHC17 ZDHHC21 ZNF114 ZNF195 ZNF555 ZNF664 ZNF77

Gene set: PCI-34051
